Organism: Homo sapiens
Source: Enrichr library LINCS L1000 Chem Pert
Set type: genes differentially expressed after treatment with a drug or compound
Resource: https://clue.io/

Up-regulated or higher (11):
- ADH5 (alcohol dehydrogenase 5 (class III), chi polypeptide)
- APOOL (apolipoprotein O like)
- ARL4A (ARF like GTPase 4A)
- ARMH3 (armadillo like helical domain containing 3)
- DDB2 (damage specific DNA binding protein 2)
- GOLGA2 (golgin A2)
- HSPH1 (heat shock protein family H (Hsp110) member 1)
- IGHM (immunoglobulin heavy constant mu)
- MPC2 (mitochondrial pyruvate carrier 2)
- NR1H2 (nuclear receptor subfamily 1 group H member 2)
- SH3BP5 (SH3 domain binding protein 5)

Down-regulated or lower (3):
CCL18, ATP9A, ARHGDIA

Gene list: CPC014 MCF7 6H-BRD-K42419294-10.0
